Organism: Homo sapiens
Source: Enrichr library RNAseq Automatic GEO Signatures Human
Set type: genes differentially expressed between conditions of a GEO RNA-seq study

Up-regulated or higher (250):
SLCO1B3, P3H1, RAB31, TXNDC5, AC093616.4, GNA12, ITGAV, GNGT1, SOX11, GLB1, MFAP2, LAMC2, PLBD2, BOP1, ABRACL, PDIA4, FBXO41, C11orf24, ETV6, CRYGN, AGRN, PLEKHG4B, COL1A1, FAP, MCM5,
KIF23, RGPD1, CCM2, CLSPN, HAS3, GPR160, FADS2, CEP55, SLC36A1, PTK7, TUBB3, NKD2, PLOD3, MYBL2, MYO9B, IGLV1-51, VOPP1, PXDN, HOXC9, CENPE, GPRIN1, TMEM132A, PLXNA1, BUB1, C1QTNF6,
MYO5A, PLA2G7, HOXD11, AP5Z1, BMP1, BLM, SLC28A3, ACP2, TIGAR, SEMA3C, PLK1, ARFGAP1, PRAG1, TK1, PMEPA1, IGHG1, IL11, SCG5, TRAF3, HAUS8, NFE2L3, SLC38A7, MB21D2, BMP8A, ADAMDEC1,
FLNA, IGHV3-21, CDC20, MAD2L2, ASF1B, FAM167A, TRAM2, CDCA5, SULF1, MMP9, SLAMF8, IGKV3OR2-268, ADAMTS14, COL5A3, ATF5, HSP90B1, ORC6, SOCS1, PLK4, CCL11, HOMER3, LRRC8D, CENPN, DNMT1, HAPLN3,
GSTO1, COLGALT1, TTYH3, GTSE1, PKMYT1, DDX39A, PCDH17, IGHV1-3, MMP11, EMILIN1, AURKB, VAV2, FAT1, RECQL, RAI14, APOL2, ZNF697, APOC1, USB1, FHAD1, CTHRC1, NACC1, TRIP13, FCGR3A, KANK4,
COL6A1, LIMA1, CRELD2, ADAMTS2, FANCA, GALNT10, UBE2C, GOLM1, ENTPD7, CSMD2, CDC45, TROAP, COL5A2, ZNF469, YIF1B, IGKV3-20, MFSD12, MARCKSL1, CENPO, COL3A1, ADAM12, TIMP1, NCLN, MAP1S, MMP7,
MKI67, LAMP5, CIP2A, MMP1, TNFSF4, MICAL2, ACP5, POSTN, MYDGF, BCL2L12, LOXL2, FN1, ITGA1, OR2A20P, IGFBP7, DCBLD2, SFRP2, POLD1, CPXM1, PYCARD, EML4, EDEM2, TGFB3, PLAU, ACTN1,
HYOU1, SNAI2, MFHAS1, ITM2C, SERPINH1, HOXC10, IFI30, IGLC2, HJURP, BMF, CLPTM1L, NICOL1, SPP1, CCN4, KIF18A, CYBC1, KPNA2, SLC38A12, CENPA, NEK6, PACC1, LIMK1, CDH11, NCAPH, IER5L,
BCAS4, RPSAP52, IGKC, INHBA, CD276, OLFML2B, MINPP1, HMGA2, UHRF1, ENC1, GBX2, ECT2, SLC52A2, FSCN1, SDF2L1, RBBP8, GREM1, DUXAP9, H2AX, MSC, PLD3, PRR5L, MTHFD1L, IGHG3, RUNX1,
TMSB10, CHPF, NID2, M6PR, SHCBP1, COL6A3, SPOCD1, BAX, TENM3, FBXL6, TOR3A, ALDH1L2, WDR86, BOLA2, MCM10, THY1, CCDC71L, TEDC2, MDK, SULF2, COL5A1, RGS4, EVA1A, TNC, TNS3

Down-regulated or lower (250):
ABCA5 ABCD3 ABLIM1 AC002310.11 ACER1 ACP3 ADGRG6 AGFG2 AHNAK AIF1L AL135787.1 ALDH6A1 ALS2CL ANKRD35 ANXA1 AR ARHGAP32 ARHGAP5 ARHGEF4 ARLN ASPG ATG9B ATP6V1C2 BARX2 BBOX1
BICDL2 BMS1P3 C14orf132 C1orf116 C1orf21 C9orf152 CA5B CAB39L CAPN5 CAST CCDC120 CCDC160 CCDC9B CDH22 CDS1 CEMP1 CEP126 CERS4 CES2 CFAP20DC CHMP4C CHP1 CLIC3 CLIP4 CNKSR1
CNTFR CRCT1 CRISP3 CRYBG2 CSTA CSTB CTTNBP2 CYBRD1 CYP3A5 CYP4F12 CYSRT1 DBNDD1 DEGS2 DENND2C DHCR24 DHRS11 DOCK9 DUOX1 DUOXA1 EHD3 EHF ELL2 EMP1 ENDOU ENPP5
EPB41L4A EPHB6 EPHX2 EPS8L1 EPS8L2 ERO1A ERV3-1 ESPL1 ETFDH EVPL EXPH5 FAIM2 FAM149A FAM219B FAM25A FAM3B FAM3D FBXL16 GALNT12 GBP6 GDPD3 GFOD2 GNAL GNG12 GPR157
GREM2 GRHL1 GRHL3 GRIK3 GSN GSTM5 GSTO2 GULP1 HIBCH HMGCS2 HOPX HSDL2 HSPA2 ID4 IL1RN IVL KANK1 KAZN KRT13 KRT4 KRT78 LAMB4 LLGL2 LRRC37A4P LRRC75A
LRRFIP2 MALL MAP3K9 MAPK3 MAST4 MFSD6 MGLL MGST2 MINDY1 MPP7 MPZL3 MRTFB MSMO1 MT1X MUC21 MXD1 MYO5C N4BP3 NCCRP1 NEBL NFIB NFIX NMU NPPC NRG2
NTRK3 NUCB2 NUDT8 NYNRIN OCLN OGN OTOP2 OTOP3 OXR1 PALS1 PAQR5 PAX9 PCDH1 PCDH20 PDCD4 PDZD8 PHACTR4 PHYHIP PID1 PITX1 PITX2 PLEKHM1 PLEKHM1P1 PMM1 PORCN
PPL PPP2R2A PPT2-EGFL8 PRSS3 PTK6 RAB11A RAB25 RAET1E RALGAPA1 RANBP9 RARG RLIG1 RMND5B RNF225 RP11-250H24.2 RP11-903H12.5 RP11-96C23.11 RPL29 RPS3A RPS8 S100A14 SAMD5 SASH1 SCEL SCIN
SH3BGRL2 SH3YL1 SHROOM3 SLC16A6 SLC16A7 SLC24A3 SLC27A6 SLC6A1 SLIT3 SLITRK5 SMAGP SORBS2 SOX7 SPAG16 SPINK5 SPINK7 SPRR3 SSH3 STRN SYNGR1 SYTL1 TCP11L2 TFAP2B TGFBR3 THSD4
TMEM134 TMEM238L TMEM25 TMEM40 TMEM45B TMOD3 TMPRSS11B TMPRSS11BNL TOM1L2 TPRG1 TRIM16 TST TSTD1 TTC9 UBL3 UPK1A USP6NL VDAC2 VIPR1 VSIG10L WLS ZNF273 ZNF536 ZNF709 ZNF750

Gene set: Diagnostic Biomarker Sprr3 Bioinformatics GSE140707 1
Study: GSE140707
